CPC016 ASC 24H-caffeic acid phenethyl ester-10.0
Homo sapiens, Enrichr library LINCS L1000 Chem Pert

Set type: genes differentially expressed after treatment with a drug or compound
Resource: https://clue.io/

Up-regulated or higher (74):
PHACTR1, CALM1, CD82, NRG1, MARS1, DSG2, GJD2, CLIP1, CTRB2, FRMPD1, FBLN2, CCND1, HMBS, PRKCI, ADRA1A, COLGALT2, ALG8, TBC1D1, IGHM, BBS4, KLF9, NFIB, TUBB6, RALGDS, ICOS,
ARHGAP19, CALHM2, GAPDH, ZNF768, SMC1A, PRPF4, LHX1, IGHA1, KCNA3, IL16, TMEM161A, CLOCK, CBLL1, LILRB3, SPDL1, BET1, HAVCR1, GUF1, RASA1, EPN2, BNC2, NTRK2, ZKSCAN5, SNHG20, PTK2B,
ALDOB, LDLRAP1, KCNS3, AAK1, NPM3, ARMH3, GNL3L, HSPG2, ERLIN1, ASCL3, ETF1, NPM1, DTNA, SLC35A1, NR2E3, ASCL2, ABI2, APEH, LSM14A, PDS5A, SERPINA6, BRD3OS, INF2, KRT6A

Down-regulated or lower (63):
ACYP2, ADRB3, AFM, AKR1B1, ALAS1, APBB2, AQP7, ARHGAP33, ASMTL-AS1, AVEN, BAD, BCR, BEX4, C2orf72, CACTIN, CAPN10, CDC14B, CDC25A, CDC42EP4, CHD7, CHP2, CIB2, CPNE6, CYP2A7, DENND2D,
EIF4G1, FEV, FXR1, GHR, GP2, H2BC5, HBB, IGF2R, IL1R1, ILK, KAZALD1, KIFBP, LINC00574, LINC00588, MYL9, NPEPL1, NREP, NTRK2, OR10J1, PDE4DIP, PKLR, PLXNA1, PPP1R7, REEP4, RPA1,
RREB1, SBSPON, SEC22B, SH3BP5, SLC25A16, SLC38A7, SPINK2, SRC, STAT5B, TARBP1, TIMM17B, VGLL4, ZNF862
